Gene set: Ligands Encoding Genes Enriched In Pericytes PMID25186741
Species: Mus musculus
Database: Enrichr library HDSigDB Mouse 2021
Study: PMID:25186741
Set type: gene signatures collected for Huntington's disease research
Resource: https://www.hdinhd.org/

Genes (20):
Ptgds, Ptx3, Col3a1, Nbl1, Dcn, Islr, Mdk, Col1a1, Igf2, Cxcl12, Nid2, Vasn, Fstl1, Col1a2, Cxcl3, Igfbp5, Vtn, Col4a1, Bgn, Serpinf1
